Organism: Homo sapiens
Source: Harmonizome dataset CMAP Signatures of Differentially Expressed Genes for Small Molecules
Set type: small molecule perturbation
Association: gene-small molecule associations by differential expression of gene following small molecule perturbation
Measurement: gene expression by microarray

Increased expression (98):
CRY2, ICOSLG, FLVCR2, H3C6, KCNAB2, NACAD, ZFP36L2, HKDC1, YTHDC2, CYB561, ASAP3, ZNF573, CD3D, FGF1, NTRK2, RND1, VAPB, RAB35, FUBP1, ZNF589, GRK3, NUP50, CORO1A, DHODH, ING2,
NRSN2, ING4, TSPAN1, CPB2, TMEM53, FGFR1, PLK3, GPER1, ZKSCAN8, PTP4A3, MBNL2, CNTN1, GABRB2, NRF1, GPR137, APAF1, ELOVL2, HPCAL4, RYR3, MEF2D, GRM6, GDPD3, DEPP1, GAS2L1, PATZ1,
AIF1, BRINP2, TMEM74B, KCNS1, HCFC1R1, TFAP2C, ZNF492, KLHL22, LOC202181, CPEB1, PHLDB1, ADGRB2, LIG3, COL5A1, IDS, ZNF287, GLB1L, HIPK3, CDC42, MAPK14, ATG16L1, DOCK6, ERAP2, PPP4R3A, NEK9,
RARG, TCF3, ADAP1, KITLG, PRKCA, ASPSCR1, UAP1L1, MLLT3, CEBPA, KRT86, TADA2A, SLC9A7, STUM, H2AX, DEPDC5, UCP2, SLC15A2, PHF20, ICAM1, TAF6L, DNAJB5, AKAP5, PFKFB2

Decreased expression (96):
ALPK1, ARHGEF26, BAG4, BAHD1, BCL9, BRPF1, BTF3P12, C1RL, CAPN5, CD79B, CDON, CEP112, CFAP69, CIAO3, CIDEB, CMKLR2, CORT, CPPED1, CREB5, CSF1R, CST1, DNAH17, ELOA2, ELP6, FAM120C,
FAM184A, FAM186A, FCGR2A, FLJ21369, FLT4, FUT1, GPRIN2, GTF3C5, GUCY1B2, H2BC15, HDAC7, IDI2-AS1, IFT54, IL12B, IL2, INO80D, IRF2BP1, KLHL36, KRT31, LAX1, LPAR4, MAP3K20, MXRA8, NACA2, NAG18,
NKX3-2, NOL12, NSUN6, NT5DC3, PDE12, PDE6B, PDE6C, PDZK1, PLEKHG6, POM121, PRB3, RAB3A, RAB3IL1, RAD54L2, RAI2, RNF126P1, RNF2, RNPEPL1, RPGRIP1L, RPL13P5, SAMD9, SCG2, SCGB2A2, SELENOP, SIX3,
SLC16A10, SLC5A2, SNHG20, SPATA1, STARD13, TFAP4, TH, TIGD6, TMEM212, TRDMT1, TRMT9B, TRPC5, TRPV6, TUBA3C, TUBA4B, TUBB2B, WFDC2, ZCWPW1, ZNF37BP, ZNF428, ZNF528

Gene set: oxolamine-6624
